# Crizotinib (hydrochloride)_HS-578T

Organism: Homo sapiens
Source: Harmonizome dataset Tahoe Therapeutics Tahoe 100M Perturbation Atlas
Set type: drug perturbation
Association: gene-drug perturbation associations by differential expression of gene following drug perturbation
Measurement: gene expression by RNA-seq

Crizotinib (hydrochloride) perturbation in HS-578T cell line (Tahoe Therapeutics)

Increased expression (100):
FN1 COL6A3 MYH9 VIM PABPC1 CANX FLNA VEGFA SQLE PLEC SERPINE1 POSTN COL6A1 HSP90AB1 PPP1R15A LOXL2 APP HNRNPA1 SPTBN1 ATP13A3 NPM1 LAMC1 CALR ICAM1 TNIP1
NAV2 ERRFI1 FTH1 ARRDC3 CYP51A1 COL3A1 CAMTA1 SMAD3 ITGA5 CLIC4 HMGCS1 EIF4G1 COL4A2 HSPA8 NFE2L1 SCD SOD2 BHLHE40 LDHA FDFT1 MSN HYOU1 SUPT5H IGFBP7 FAT1
HNRNPR P4HA2 ACLY JCAD OS9 TMF1 KLF7 ELOVL5 COL4A1 LAMB1 RAD21 CNOT12 PPP1R18 TPM2 INSIG1 SREBF2 SERINC1 SPAG9 EEF2 GANAB SPTAN1 BNIP3L CASC3 BACE2 ITGA11
YWHAZ RPN1 PDIA4 ACTN4 SIPA1L3 FYTTD1 HIVEP2 RHOA ARHGEF2 TMEM41B CORO1C RPL3 TPM3 STC1 AKAP12 SYNCRIP AKT3 MSMO1 FMNL2 BZW1 APLP2 TMSB4X HIPK2 PJA2 CMIP

Decreased expression (100):
GAPDH MT2A NDRG1 COL1A1 TMSB10 HSPA5 CDH13 PLOD2 IER3 HSP90B1 FNDC3B IGFBP3 TGFBI GBE1 DPYD SPARC CD44 RPL35A ZBTB20 RBMS3 FTL CADM1 PSD3 ACTG1 EXT1
PDE4D RPS8 EGFR CXCL8 TRPS1 RPS6 EGR1 NALF1 ALCAM MT1X RPS19 GLIS3 RPL28 LOX SPOCK1 HLA-B MARCKS PRELID2 RPLP1 RUNX1 S100A9 IMMP2L MAML2 ENO1 TIMP3
ATXN1 RPLP2 RPL36 NKAIN3 ZFPM2 SMYD3 FOXP1 CNTN5 TIMP1 FBXL7 PDE3A ASAP1 MTDH PTMA MAGI2 ADAMTS6 B2M ABI3BP SEMA5A NAMPT LPP RPS21 HSP90AA1 IFI6 RPL5
PARP14 LGALS1 RPL37A UBE2E2 RPL32 CALD1 IFITM3 RPS15 RPL8 UQCRB SLC39A14 POTEF DST RPL30 SERPINE2 IFI16 NAV1 OSMR PDE10A MBD5 PFN1 STAT1 RIGI IARS1 RPL34
